Organism: Homo sapiens
Source: Enrichr library Table Mining of CRISPR Studies
Set type: hits from tables of published CRISPR screens

Genes (9):
- CD47 (CD47 molecule)
- SOX4 (SRY-box transcription factor 4)
- ANGPT2 (angiopoietin 2)
- CXCR4 (C-X-C motif chemokine receptor 4)
- FRMD4A (FERM domain containing 4A)
- VERSICAN
- HAS2 (hyaluronan synthase 2)
- CTSB (cathepsin B)
- ANGPTL4 (angiopoietin like 4)

Gene set: Silencing oscc insights furnish commercial, PMC5997132 (Table2)
Study: PMC5997132
